CARS2
Homo sapiens, CM4AI KOLF21J CRISPRi Gene Perturbation Atlas, Harmonizome

Up-regulated genes (198):
ABCA8, ACER1, ACP4, ADAD2, AMIGO3, ANGPTL8, ANKRD22, ARHGAP29, ASB9, ASTL, BSND, BSX, C17orf113, C18orf63, C1orf162, C2CD4B, C3orf80, CAAP1, CABP7, CADM1, CAPN11, CARD18, CASQ2, CCDC107, CCDC198,
CFI, CIMIP2A, CIMIP4, CITED4, CKM, CLEC18A, CNTN6, CPA2, CPNE7, CRHBP, CST9L, CTSS, DDX47, DHH, DHX15, DND1, DPPA2, DRD5, EGR3, EPCIP, ERG, ERICH4, FAN1, FAP, FBLN2,
FCER2, FIBIN, FOXD1, FOXS1, FRG2C, FRMPD2, GABRA6, GCM2, GGN, GJB3, GJB5, GLB1L2, GLP2R, GLYATL3, GPR174, GPR62, GPRASP3, GPT, H4C9, HAMP, HCRTR1, HES2, HES7, HK3, HPGDS,
IFT70B, IL17F, IL17REL, IL1R1, IL23A, IL5, INHA, ITGAL, JHY, KIAA0319, KLHL6, KY, LARP4B, LOC128125816, LRCH2, LRIT3, LRRIQ4, LTB, MAGEB1, MARCOL, MAS1, MBLAC1, MFGE8, MGAT4D, MOB3B,
MORN5, MS4A14, MTA1, MUC20, MUC22, MYMK, MYNN, NPBWR1, NPFFR1, NR1I3, NR2F2, OASL, OCM, OLIG1, OR2AG1, OR2B6, OR2L2, OR4E2, OR4M2, OR9G4, OTOP1, OVGP1, PCDHGA4, PDLIM4, PGLYRP2,
PIERCE1, PIR, PITPNB, PLCH2, PLPP7, PPP1R3G, PRDM12, PRICKLE4, PSAPL1, PTP4A1, RAB43, RAB7B, RASGRF1, RBBP8NL, RBCK1, RBMXL2, RBP4, RFPL3, RHOBTB2, RIMBP2, RNF113B, RNF148, RPEL1, RRAD, RTL4,
RTP3, RUFY4, SAMM50, SERPINB4, SFTPB, SH3TC2, SLC22A13, SLC22A16, SLC30A10, SLC30A2, SLC40A1, SLC7A4, SLC9A7, SLFN14, SMIM38, SMIM43, SPATA46, SPMAP2L, SPRR2E, SREBF1, STING1, STYK1, SYNGR4, TAL2, TCEA3,
TCIM, TEX46, TEX53, TMEM150B, TMEM236, TMEM88, TMPPE, TMPRSS12, TNFRSF13B, TNFRSF6B, TNFSF15, TNFSF18, TNR, UGT1A8, UGT3A1, USP50, VN1R1, WDR91, XCR1, ZAR1L, ZNF503, ZNF541, ZNF844
